Organism: Mus musculus
Source: Enrichr library RNAseq Automatic GEO Signatures Mouse
Set type: genes differentially expressed between conditions of a GEO RNA-seq study

Up-regulated or higher (250):
4930523C07Rik Gbp2b Klhl7 Dtx4 Wnt10b Cd55 Usp47 Hivep1 Slc4a2 Phlda1 Skil Tmem63b Serpina3i Amigo3 Cish Ikbke Gbp7 Mllt3 Il2rg Gm15280 Traf1 Abcc1 Scyl2 Ly6e Trp53
Zdhhc15 Gadd45b Riok3 Mvp Itpr3 Tjp2 Ephx2 Rrad Nfkb2 Tex15 Ptp4a2 Mki67 Gstt3 Ddt Lpin1 Ptpn14 Zfp36l2 Sema4b Epb41l2 Themis Cyth3 Tmcc2 Src Rnf213 Gbp5
Far1 Sh3pxd2a Arhgef4 E2f2 Tnip1 Ninj1 Rfx5 Ifi47 Tnfrsf9 Ksr1 Ifngr2 Rnf31 Pcbp4 2310022B05Rik Peg10 Ncf4 Nfkbia Gm45234 Idi1-ps1 Txnrd2 Rps13-ps2 Nfkbiz Zdhhc14 Egr2 Cntnap1
Tnfrsf13c Traf3 Pde7b Ttc39a Cyfip2 Jund Galnt7 Tnfaip3 Slc2a6 Bcl3 Tapbp Gstt2 Mlxip Bsdc1 Tyk2 Itsn1 Cars1 Stab1 Apaf1 Prep Nap1l4 Magee2 H2-Q10 Septin6 Irf1
Ehbp1l1 Traf2 Relb Phldb1 Rela Nfkb1 Heg1 Inf2 Plaat3 Tap2 Gm6637 Amigo2 Ctsl St8sia6 Whrn Hpn Bin1 Sgms1 Pou2f2 Spn Trim7 Scn1b Asap1 Cdk20 Exosc8
Uap1 Zswim4 Stk10 Nkx1-2 Cldn10 Zfp956 Tpm1 A930003A15Rik Daam1 Chd4 Gm3052 Camk1d Apobec3 Pnpla2 Smad3 H2-Q4 Slc43a3 Susd2 Zfp280b Serpinb9 Asic3 Tpbg Setdb1 Zc3h12a Mapkapk3
Junb Nfkbib Lasp1 Arap3 Casp4 Arhgap23 Saxo6 Serpina3g F11r Birc3 Fth1 Nfkbie Lcp1 Gmppb Gbp3 Ehd3 Irf5 Neurl3 Slc39a4 Stat4 RP24-560O24.2 Nck2 Sec11c Tmprss6 Bbs9
Ptpn18 Fdx1 Bcl2l13 Icam1 Gas2l1 Acbd4 Ankrd33b Slc26a1 Slc9a5 Pygb Btg1 Kif27 Pcyt1a Psd Ext1 Aqp3 Ier3 Bcl2l1 Fbrs H2-T27 Cep162 Ca1 Iqgap1 Pdzk1ip1 Sun2
Clca3a2 Rel Reep5 Sox5 Dusp16 Gramd1a Arrb1 Dock2 Crim1 Resf1 H2-Q6 Nfkbid Cables2 Zfp62 Chpf2 Trib1 Papss2 Vmn1r-ps128 Pacs1 Cecr2 Atp2b4 Gabpb1 Ca2 Helz2 H2-K1
Ntn4 Rras Marcksl1 Slc39a1 Jun St3gal1 Ubash3a Gstt1 C77370 Pnpla3 Tfe3 S1pr2 Il27ra Cdk6 Tnfrsf11a Mtmr14 Mylk3 Tph1 Glipr2 Axl Bcl10 Rnf19a Serpinb9b Prkcd Rcn3

Down-regulated or lower (250):
Slc16a6 Treml2 Rab4a Podxl Lrpprc Ptger3 Amd1 Etv5 Hk1 Cmtm7 Tpd52 Dtnb Atp1b2 Pdk1 Irak2 Adk Manba Gp1ba Gns Spns3 Cela1 Spry4 Cracdl Tnk2 Vamp5
Slc22a3 Cry1 Tspan14 Hsd17b12 Hells Vim Plxdc2 Gclm Cda Gna14 Spns2 Pak1 Stc2 Pmm1 Tmem40 Nbeal2 Ube2c Nqo2 Slc3a2 Cpne2 Usp12 Bahcc1 Bmyc Scrn3 Hadhb
Kpna2 Fam110b Slc45a3 Gypa Polr3g Gk Trpv2 Ifngr1 Katna1 Dnah8 Itm2a Nt5dc1 Sdsl Fndc10 Tpcn1 Pfkm Mtap Acaa2 Cep41 Akr7a5 Tgfbr3 Glo1 Gm6158 Gm8797 Aqp11
Vegfb Retsat Notch3 Nomo1 Trim16 Carnmt1 Tnfrsf21 Septin9 Thap11 Impdh1 Ltbp4 Prelid2 Slc14a1 Selenbp1 Tmem120a Plcl2 Ccnb1ip1 Lmo2 Cdca7l Sytl1 Efr3b Def6 F2r Homer2 Dpp4
Hexa Btbd3 Tmem14c Jade1 Ttyh3 Slc39a8 Slc38a5 Chst12 Gcnt1 Lama5 Golm1 Sowaha Prkch Crip2 Gadd45a Asph St3gal6 Eps8 Gm15710 B630019K06Rik Lat Scoc B3gnt7 Rrm2 Sapcd2
Ca7 Dnajc6 Nceh1 Tmem9 Lamc1 Bscl2 Emilin2 Cpox Lgalsl Dohh Cnr2 Map3k6 Mapk14 Tspan33 Gm15515 Dipk1a Pim1 Csf2rb Olfm1 Cap2 Col5a1 Ass1 Fbxw4 Ifi30 Insig1
Gnptab Oxct1 Asb16 Pcdh7 Reep6 Id2 Prxl2a Ggct Lmo4 Uap1l1 Ankrd13b Sh3tc2 Tspan4 Prkar2a Ssbp4 Lyl1 Gm14308 Inpp5f Mycbp Dynlt1-ps1 Adgre5 Slc7a4 Nudt4 Stt3b Mt2
Fut8 Mt1 Golim4 Glrx Crlf3 Rbfa Abhd17c Acss1 Tbc1d4 Ppat Mmgt2 Gtf2a2 Pklr Dipk1b Rps27a-ps3 Ramp1 Mthfd1 Rab27b Fzd7 Creg1 Ccne1 Slc41a3 Svip Kcnn4 Clcn2
Lpar5 Mdga1 Cited4 Mospd3 Gm10401 Slc38a7 Ngly1 Sbk1 Prkar2b Tsnax Lsm7 Rasa3 Ldlrap1 Lrp12 Syde2 Ccnd3 St3gal4 Hspe1 Ctdspl Pomgnt2 Zc3h8 Rgs10 Gpr155 Rmdn3 Bnip3
Cdc42ep3 Phtf2 Cth C2cd4a Rnf144a Trim59 Dok2 Tnfrsf12a Mat2a Gstp1 Selenoh Slc7a8 Ppp2r1b Pgm1 Nek6 Rnf126 Prps2 Fgl2 Pafah2 Por Mns1 Tmem123 Trgc1 Tvp23b Gp5

Set: Interleukin-33 Anemia Inhibiting Erythroid GSE141480 1
Study: GSE141480
